Experiment: NEUROD1 KO MOUSE GSE35396 CREEDSID GENE 3092 UP
Species: Mus musculus (genes given as human orthologs)
Database: ChEA3 benchmark signatures
Content: genes that go up after a single transcription factor is knocked out, knocked down or overexpressed (GEO study)

Genes (299):
A2M, ABCA13, ACSL3, ACTB, ACTG1, AGTPBP1, AHR, AHRR, AMFR, ANKRD13A, ANKRD29, ANTXR2, ANXA5, APELA, APOE, AQP1, AQP4, ARL6, ARL6IP1, ARL6IP5, ARL8A, ASTN1, ATP1A1, ATP2B1, ATP6V1A,
ATRNL1, B2M, BEX1, BEX4, BHLHE22, BHLHE40, BPNT2, BSG, BST1, BTC, C1QB, C4B, CADM3, CADPS, CADPS2, CAPRIN2, CARTPT, CAV1, CD44, CD47, CD9, CDH2, CEBPD, CFDP1, CHDH,
CLCN3, CLIC4, CLIP3, CLU, CNST, CNTN1, COL25A1, CP, CPEB3, CRYGA, CRYM, CSPG5, CTSB, CTSD, CTSS, CWC15, DAZAP2, DENND2B, DENND5A, DKK3, DLG3, DPY30, DUSP26, DYNLRB1, DZANK1,
E2F6, EDN2, EFEMP1, EGR1, EI24, EIF3G, EIF4A1, ELOVL5, EPAS1, ERH, FBXW7, FKBP2, FOS, FOXN3, FRMD4A, FXYD1, GABRA1, GADD45B, GARS1, GFAP, GLB1L3, GNAI2, GNB3, GOT1, GPC1,
GPM6A, GPR162, GPR37, GPRASP3, GPX3, GREM2, GSTA4, GSTM5, H2BC13, H2BC27P, H3-3A, HEXB, HEY2, HMGB1, HNRNPA0, HNRNPH2, HSP90AB1, IFIT1, IFITM3, IK, IKBIP, IL33, IL5, IPO5, IRF2,
IRS1, ITGB8, ITM2C, KBTBD2, KCNA5, KCNJ10, KCNK1, KDR, KLHL23, KLHL29, KRT18, LCN2, LIN7A, LMTK2, LRP11, LRP4, LRPAP1, LRRC2, LRRC8A, LRRN3, LY6E, LY75, LY86, MAB21L1, MEST,
MINDY2, MLC1, MLF1, MMP17, MSN, MT1A, MT2A, NALCN, NCKAP5, NDNF, NEDD4, NEDD8, NEFH, NEGR1, NFE2L1, NME2, NMNAT2, NOTCH2, NPM1, NR1I4, NUDT6, NUPR1, OGFRL1, OPN1SW, OSBPL1A,
OTX2, PACSIN1, PARG, PBDC1, PBXIP1, PCDHB17P, PCOLCE, PDLIM3, PDLIM4, PDPN, PFN1, PGM2L1, PHAX, PHYH, PLPP3, PLPPR4, PMVK, PPM1E, PRDM8, PRDX3, PRDX6, PRKCB, PRMT1, PRNP, PROS1,
PRRC2B, PRTG, PSENEN, PSME1, PTP4A2, PTPRF, PTPRN, PYGM, RAB3B, RAPGEF2, RC3H1, RGS8, RIMS1, RIN2, RLBP1, RNF144B, RNF152, ROCK2, RTN1, RTN3, RTN4RL1, S100A10, S100A11, S100A16, S100A6,
S1PR3, SCARA3, SCARB2, SCG2, SCG3, SCP2, SDC4, SEC22C, SERINC1, SERPING1, SKP1, SLC14A1, SLC1A1, SLC22A17, SLC24A3, SLC2A13, SLC35E3, SLC39A1, SLC3A2, SLC4A10, SLC6A11, SNX25, SORL1, SOX2, SPARC,
SPARCL1, SPATS2, SPINT2, SPON1, ST6GALNAC6, STAT1, SUB1, SULF1, SULF2, SURF1, SV2A, SV2B, SYT11, SYT4, TAL2, TAPBP, TCEAL3, TCEAL9, TGFB2, TKT, TMEM130, TMEM176B, TMEM38B, TMEM50A, TMEM50B,
TMEM98, TMSB4X, TRAM1, TRIM32, TRIM8, TSPAN13, TTR, TUBB2A, TUBB2B, TYROBP, UBC, UBE2Q2, UBL3, UNC80, VAT1L, VIM, VPS28, VSTM2A, VSX2, WDR82, YWHAZ, ZDHHC21, ZDHHC22, ZFP36L1
